BRD-K51313569_palbociclib_A549_24_h_0.04_um
Homo sapiens, Harmonizome dataset LINCS L1000 CMAP Signatures of Differentially Expressed Genes for Small Molecules

Set type: small molecule perturbation
Association: gene-small molecule associations by differential expression of gene following small molecule perturbation
Measurement: gene expression by L1000 assay

Increased expression (64):
1060P11.3, ABCG1, AGTR1, ANK3, APOL1, AQP1, BPIFA1, CD14, CFB, COLEC12, CPB1, CX3CR1, CYB5R1, CYP4B1, DAPK1, DNAJC12, DPYSL2, ETV5, FCGR1BP, FGL2, GASK1B, HSPA6, HSPB8, ICAM2, IFI27,
IFI6, IFIT1, IFIT3, ISG15, KCTD12, KRT7, LDOC1, LIMCH1, LMO2, LUM, MARCKS, MOAP1, MTSS1, MX1, NEBL, NNMT, NREP, NRGN, OAS1, PLEKHM1, PLK2, PMP22, PRKACB, PROM1, RCBTB2,
RGS4, RNASE1, S100A8, SDC4, SLC1A1, SLC7A7, SLPI, ST6GALNAC5, TFAP2A, THBS1, TNFSF10, TWIST1, UPK1B, VNN1

Decreased expression (20):
CCNA2, CCND2, CENPU, DBI, DHRS2, G0S2, GREB1, HSD11B1, HSPA2, KIF14, LEFTY1, LGR5, LOXL1, MMP9, PCDH9, RAD23B, REG3A, TOR1A, UGDH, USP7
